# Azithromycin (hydrate)_SW480

Organism: Homo sapiens
Source: Harmonizome dataset Tahoe Therapeutics Tahoe 100M Perturbation Atlas
Set type: drug perturbation
Association: gene-drug perturbation associations by differential expression of gene following drug perturbation
Measurement: gene expression by RNA-seq

Azithromycin (hydrate) perturbation in SW480 cell line (Tahoe Therapeutics)

Increased expression (100):
ROBO2, RPS6, RPS12, AKAP12, NFAT5, TPT1, VMP1, NKD1, TXNIP, MT2A, LOC102724023, RPS2, HSP90AB1, HNRNPU, DSPP, PDGFA, HSP90AA1, RPS8, SMARCC1, ENO1, DCBLD2, SLC2A3, DUSP6, RPL36A, ITGA6,
RPL21, ROCK2, FRMD5, SET, RPS7, MSN, BCL2L1, ADGRL2, ZBTB38, GBE1, P4HA1, SNX9, WWOX, KTN1, RSL1D1, ASPH, ANP32B, ITGA2, PA2G4, RPS6KA3, BACE2, CLIP2, ZEB1, IGF2BP2, PCDH9,
H1-2, ZNF638, SCAF11, EIF3A, HIP1, DNAJC5, PNN, ZFP36L1, KIZ, LUC7L, RPS3, UCHL3, DIAPH2, YWHAE, CDCP1, NPAS2, KIF5B, SKAP1, PRRC2C, RPL26, SPATA13, DOCK5, AGPAT5, BPTF, PPP1R15A,
GOLGA4, CALM2, SERPINE1, PTBP3, PRPF40A, HERC4, SRSF4, RABGAP1L, CD44, RAD51B, HNRNPR, EEA1, NUCKS1, RPL37, IPO7, YAP1, RPL36, H1-4, SMURF2, YBX3, TPM4, HUNK, EEPD1, SUPT16H, DARS1

Decreased expression (100):
KRT8, POLR2A, RPL35A, TMSB10, RUNX1, EEF2, ACTN4, GAPDH, INTS6, KRT18, PABPC1, MORF4L2, HNRNPA2B1, MAML2, LOC112694756, PHLDA1, ACTG1, ROBO1, HMGA1, CDH13, ETNK1, ATP5F1B, DIAPH3, ANXA2, SLC38A2,
TMEM123, PPFIBP1, PERP, SCD, FLNA, NAV2, ANLN, HNRNPH1, COPB2, PKM, HDAC4, SEC31A, PTPRN2, P4HB, ATXN1, ANKRD10, MYH9, ITPR2, DYNC1H1, EIF4A2, HDLBP, OSBPL3, HSPA5, EPS8, CCND1,
PLEC, PFN1, ARF4, ZFAND3, RBM39, FTH1, ANK3, HUWE1, WDFY2, UTRN, ECT2, ASNS, TBC1D22A, NONO, IARS1, NSMF, CANX, MGAT5, LUC7L3, RLIM, KRT5, TMSB4X, SLC2A1, CNOT1, TRA2A,
PIK3C2A, MED21, SND1, ARCN1, CDK8, CCDC82, PPP6R3, PRPF8, ETV5, EIF4G2, SPDYA, POU2F1, UBR4, AHNAK, RPL13A, GARS1, GMDS, AP3B1, RPL4, BIRC6, PEAK1, ABHD2, VCL, ARF1, BSG
